Silenced gene: GUF1
Species: Homo sapiens
Database: CM4AI KOLF21J CRISPRi Gene Perturbation Atlas, Harmonizome

Up-regulated genes (241):
CATIP ZSCAN4 XCL1 NPPA RDH8 IL15RA ARL5C HTR3E COPZ2 LPGAT1 IL17REL NOTCH2NLR C8orf90 ATP4B RTN4RL1 SLC45A2 DMRTC1 SEC14L3 FCRL1 CFAP141 PPM1B DLL4 ATP5F1C SEPTIN14 PGAP1
COX7B2 NDST4 S100A1 WDR93 ZSCAN32 CD300A CYP27B1 MAGEA2 LEPROT RNASET2 CNGB3 PGR PSORS1C1 ZDHHC15 CABP7 STRC DHRS9 SPP2 TWIST1 FYB2 TEX53 SCEL HNF4A CHN2 MS4A15
PDCD1LG2 KMO SCPPPQ1 CFAP206 NCBP2L GLRA3 FAIM2 EDDM3A C3orf80 NPHP1 SMYD1 PRR15L TAB2 UBC CX3CL1 RAD9B TRPA1 TMEM271 FBXW4 ANGPTL8 CCDC61 CD151 DCAF8 SASH3 PXDNL
OVOL3 C2orf80 OR13A1 BIRC7 JSRP1 HPCAL4 CALML6 LOXL4 DRP2 CCDC9B POLB SNRPN TNFSF14 COL6A5 OR2J2 LILRB3 FAM90A1 SPATA31C1 NOXA1 CA6 LPIN2 MSX1 TTLL10 PCDH8 ADAM29
PAX8 ALDH4A1 FAM187B RBM28 PAX7 INTS1 GJA9 CSAG3 HSPB9 EIF3CL CTRC CBL YIPF7 BANF1 RORC RGPD3 TFAP2A HAPSTR2 SLC23A3 MAGED1 OR10A3 MYCBP2 PKP1 HNRNPA1L2 EML1
ANKRD53 CAMTA2 ZIC4 GLYATL1B CCDC13 HES3 ICAM4 RASAL3 IZUMO1 CBY3 SV2C ASB12 GATA2 OR51I2 ETV2 TNNI3 PLA2G2C MILR1 TINAG C12orf56 GNG8 TMEM255B ZCCHC7 GGN TP63
PSCA P2RX3 CXCL17 NEUROD2 VSTM2L SPEM2 GSTT4 CHRNB2 KBTBD6 EZHIP KCTD12 IL31RA LOC124903372 EIF2S3B RMC1 TBC1D26 TH ADAM20 POM121L2 ENDOU LRRC56 SLC36A3 ABHD2 CWC25 OR2AG1
CD1C CHRNA1 CPA2 CD300LF NLRP6 C1orf35 NEMF DMRT1 GPR83 BFSP2 LOX CTNNBIP1 SOST NXPE2 FOXP3 POU4F1 KLB MRPL51 CALHM1 LRRC38 UNC93A C19orf44 MAB21L2 FAM50B C9orf50
PTPN22 SERPINA5 LPA ART4 MYOM2 ABTB1 HAS1 YTHDF2 RBMXL1 ITGA8 HNRNPA1L3 GARIN4 RAG2 RUNX1 ASB17 H2BK1 PROB1 SLC22A14 VAV1 SMIM45 TUBAL3 HMX3 SIDT1 DEUP1 PANO1
MTOR NPC1L1 SPEF2 PHOSPHO1 LAMB3 TEX101 DSG1 C15orf62 CHRFAM7A ZNF280A SCGB1D2 IGIP MRPS26 POTEF MPIG6B PRSS33
